# CCDC50

Organism: Homo sapiens
Source: Harmonizome dataset CM4AI KOLF21J CRISPRi Gene Perturbation Atlas
Set type: gene perturbation
Association: gene-gene perturbation associations by differential expression of gene A following perturbation of gene B
Measurement: gene expression by RNA-seq

coiled-coil domain containing 50. This gene encodes a soluble, cytoplasmic, tyrosine-phosphorylated protein with multiple ubiquitin-interacting domains. Mutations in this gene cause nonsyndromic, postlingual, progressive sensorineural DFNA44 hearing loss. In mouse, the protein is expressed in the inner ear during development and postnatal maturation and associates with microtubule-based structures. This protein may also function as a negative regulator of NF-kB signaling and as an effector of epidermal growth factor (EGF)-mediated cell signaling. Alternative splicing results in multiple transcript variants encoding distinct isoforms. [provided by RefSeq, Oct 2008] (NCBI Entrez Gene Database, 152137)

Increased expression (257):
PCDHA7, SLC35G5, ELMO3, SOX14, SOX10, PGBDF, CASP4, OR10A5, SH2D7, NME8, NME5, PERM1, FABP1, AKR1C4, NANOS2, OR5H2, TM6SF2, PTTG2, DDX43, NDRG1, TMPRSS11F, AGTR1, INHBC, INHBB, MYBPHL,
SLC26A1, OR2AG2, GJB5, GJB3, GUCY2D, PCDH8, USP50, NUDT18, MMP28, RASSF9, PTGS1, SULT6B1, MYO1G, MRC1, HLA-DPA1, TRIM31, FSD2, PBOV1, OSBPL8, RNF43, CSTL1, KCNJ8, ARHGAP36, ADAM33, TYRP1,
LRPPRC, ASB12, MFAP4, ARHGAP11A, RPEL1, SYT15B, ST6GALNAC2, PNLIPRP1, STX11, SPRR2A, FMO1, FMO2, SLC2A8, MUSTN1, GRID2, MYZAP, VAT1L, ERVW-1, H1-6, PCNX1, LOC124903233, LOC124902694, CFAP97D2, H4C12, SERTM2,
HOATZ, ARMH2, CIROP, AJM1, CCDC198, SMIM41, KHDC1L, KCND1, F5, SIM2, CYP3A7, TMEM233, SP140, AXDND1, DAO, CCNG2, CCR6, FAM43B, NXPE2, CCDC17, NHLRC4, TLR7, AWAT1, CCDC42, CNTN6,
WDR93, ASIC4, GDF6, GPR87, PNPLA1, STARD6, ARPC3, OVOL1, BMI1, PCDHA4, ADGRF4, EXTL1, CERS3, CLDN34, RSPH10B2, RHOT2, IL21R, PTF1A, UGT2B17, HPX, CYS1, AGXT2, GABRB1, EDN1, SP100,
SLC11A1, PTGDR, TMIGD2, BATF2, HSPB1, PMP2, TTBK1, PCDHGB1, TSNAXIP1, SOWAHD, PCDH17, PDZRN4, ADAP2, GPR146, C11orf42, KCNA1, PAXIP1, SDR42E1, SYT5, TEX29, CCDC170, MZB1, NLRP14, LY6G6D, SEL1L2,
PLA1A, KLK11, EGR2, TEX12, CFAP44, HLA-DQA1, MAPT, ARL13B, SLC17A8, ZC3H12B, LSMEM1, TRHR, SLC30A10, SERPINE1, SNTN, TEX38, RGPD5, SMCO2, GREM1, PF4V1, RTP1, ETF1, NPR3, UTP18, IRX1,
MYOZ2, IL17D, OR14A2, RANBP17, ICAM2, PRSS22, DAZAP1, KCNJ13, LHX6, EVPL, PPEF2, SLC10A6, CD80, ALDH8A1, GALNT15, IFIT2, ANKRD46, TMEM116, PHYH, TMPRSS11D, PALM2AKAP2, TFE3, PANK3, HYCC2, RAF1,
RPL41, CDH20, MT1X, ATP11B, NDUFA2, ANKRD12, FBXO16, PAICS, PLGRKT, NAA30, SMG7, PIN4, TSPAN11, HJV, RFTN1, ZC3HC1, ZNF24, CSTF1, DAAM1, ZNF44, ZC3H13, SEPTIN6, BRMS1L, SERGEF, BPTF,
SLC27A2, L3MBTL3, CHAC1, PPP1R13B, C21orf58, PHB2, RAB25, EGFL7, ANTXR2, ZSCAN10, CRCP, COPS2, SGF29, SHLD3, GHRL, S100A4, CLINT1, WDR54, SIX5, EIF3A, C1orf174, ACSM3, SBNO1, EIF2S2, CLASP2,
PYGB, EXOSC4, UBQLN4, DNASE2, EIF4A1, APOC1, ADAMTS20

Decreased expression (168):
ENDOD1, MYB, TOR2A, ZSCAN16, SLC6A11, CDX4, NPTX1, RALGDS, DSC3, ETNPPL, FAT4, B3GALT2, ANKRD31, GLIPR1L1, WDR77, SLCO4A1, UROS, NAIF1, SLC5A5, GPR137, EFTUD2, GPR183, SLC4A3, C11orf52, CLSTN2,
POLA2, ARIH1, PLA2G3, ATG12, GGA3, MYBPC2, LRCH4, HECTD3, CA13, RHBDL2, SDHAF1, RPRML, GTF2H2, LASP1, ADD3, MED21, CNEP1R1, KLHDC8B, SPATA12, MID1IP1, NME4, PTPN5, KLHL2, NAT1, PSAP,
PTGES, SOX6, PNCK, LHX8, CISH, AHNAK2, ADRB2, ZCCHC18, PTEN, TMEM265, CRHR1, ASB14, BCAR1, C4orf36, GPR162, FBXO47, ERN2, ZNF112, LIPT2-AS1, CCDC92B, CARMIL3, WNT4, SLC5A8, FAM151A, GEM,
DOK2, CCDC92, CCDC159, CBR4, TMSB15B, GREM2, DDTL, MPPED1, REEP6, TRPM1, SLC24A4, MIP, RGS11, WDR26, C1orf167, LHX1, SMTNL2, CLDN23, PRKDC, HIGD1B, OR56A1, SERTAD4, SORBS1, IRF6, AKAP10,
NEO1, DNAH11, HCFC1R1, SPCS1, SLC45A3, GPATCH2L, PRRX2, PHACTR4, SUV39H1, SHISAL1, USP53, FUT9, CACNG7, TNIK, PRDX1, SEMA6C, PCGF3, DUSP18, POLL, MYO19, BRSK2, FBXO9, CADM1, PNMA2, CDKN2D,
RBBP6, IGSF9B, CEP85L, UQCRHL, DPYD, GPR37, YJU2B, CREM, TMTC4, DDHD2, USP3, UXT, FOXK1, OLFML2A, PINLYP, COQ8B, SMIM10L1, PSMC6, POLB, RPSA2, ARTN, MAGEH1, HPSE, WASHC1, TMEM278,
HFE, ARL9, NFATC2, PTPRB, ABCC6, ZNF619, CES2, SYTL3, LIG4, AADACL3, PTPRE, PCDHGA5, NECAP2, COBL, CDK7, TPGS2, ANKAR, ARHGAP19
